GSE135350 2 V 0 DEXAMETHASONE HUMAN
Homo sapiens, Enrichr library RummaGEO DrugPerturbations 2025

Study: GSE135350
Set type: genes differentially expressed after treatment with a drug or compound
Resource: https://rummageo.com/

Down-regulated or lower (1140):
NUTF2, RAB33B, GPX4, GNL2, USP13, PAPOLA, DNAH9, ZNF670, CFAP97, RBFA, ARFRP1, CXXC5, TMEM158, RAD18, DCTPP1, RAD51C, HSP90B1, MACF1, ATL2, RNASE1, SFXN5, SRSF1, DUS3L, RFC3, KPNA2,
DUT, KIF20B, HNRNPR, RUNX1, MFHAS1, SRP68, SHMT2, MRTO4, DHDDS, COG2, PRC1, YWHAB, NUSAP1, DENND1A, PPAN-P2RY11, SAMD11, ADSS2, CCDC9B, NOM1, CIMIP2A, SCD, THOP1, SPTBN1, PARP1, SLC7A1,
EIF3CL, PLAUR, CENPC, RAD21, HNRNPUL2, CCT6A, PCNA, SELENOH, PSMG1, NDUFA9, CDK4, GCH1, HIRIP3, LYAR, CYB5A, CDC27, HNRNPF, CEP78, CHID1, RRM2, CMKLR2, NUF2, DYNC2I2, CDC7, RFC4,
ZNRF1, MSH6, PCMT1, CEP72, GTSE1, NDUFS6, SYNCRIP, KARS1, RRP7A, POLR2J, SF3B3, PGP, CBFB, CDCA3, ZNRD2, ARL17B, C12orf75, URI1, MND1, MTR, LYRM4, EME1, SNRPD3, OSBPL6, SNRPD2,
MCTS1, VRK1, HCFC1R1, POMP, POTEM, STIP1, NEDD1, CCNB1, NDUFAF2, H2AZ1, DNAJC9, NUP62, PROZ, STAG2, UCK2, JPT1, HNRNPD, CEBPZ, RBMX, VMP1, TPM3, BRIP1, PPIA, SKA3, RBM3,
EXOSC8, FBXO21, SHQ1, FAM120C, PCID2, KCNH1, ILF3, RCC1, SRSF6, PTMA, PDCD11, SNRPC, CTCF, SYNC, CD8B, CNBP, METTL26, TSLIG3B, SFXN1, ZNF232, ACTN4, CHAC2, TOMM22, PHF6, MALSU1,
RNASEH2B, TMSB15B, PSMB2, LSM3, TRAPPC4, NOSTRIN, CTDNEP1, PRPF6, CANX, GPANK1, RBBP7, POLA1, GTPBP6, PSME4, CCDC14, AIG1, TDG, LSM12, PPM1G, NPIPB5, EIF1AX, ZWINT, POLD3, DNTT, SSRP1,
LZTFL1, SENP6, CISD2, SLC35B4, SDR42E1, PTPN7, NXT1, VPS13A, CENPF, HNRNPUL1, POM121, BRD7, KIF2C, EIF2S1, CACYBP, SPDL1, GRWD1, AKT2, CEP70, MIF4GD, NUP85, DEK, BMS1, EZH2, GSE1,
B3GAT2, BAIAP2L1, UQCC5, TCF7L1, NDUFA7, ISOC1, NPR2, IDH3A, TOPBP1, ARHGAP22, CDC5L, ATP2A2, ADA, FAF1, SRMS, C19orf53, SLC4A5, ARL4C, MXD3, ITGB1BP2, WEE1, RPL17-C18orf32, NME1, TRIM44, MPRIP,
DHX9, SUGT1, PABPC1, PGAM4, ESCO2, AFG3L2, AGPAT5, KNL1, PLEKHO1, GSTM3, PSMC4, MNS1, TOMM5, SOX12, DNAJC2, PRPF19, PRPF40A, DPH7, TARP, EIF4A1, UBR7, GGCT, LARP4, CKLF, ACP3,
SMARCC1, SMARCA4, BUB1B, PNPT1, GSPT1, RBM15, ZNF519, CDK6, FAM161A, RECQL4, H2AZ2, CTPS1, PGRMC2, BIRC5, PPY, HMGB1, SLC25A11, PALS2, H1-2, POLR1B, SLA2, IRAG2, PPRC1, BOLA2-SMG1P6, EXOSC9,
KLHL23, GAPDH, BRI3BP, NOL7, PTPN11, VANGL1, RSL1D1, SBF1, WDR77, CD28, CTSC, TMED9, PSMB5, CDK12, TMED2, SNU13, RUMY3, TMX1, BZW2, FANCI, PRKDC, E2F1, PAQR4, SORD, CENPU,
PPIG, SACS, HMOX2, MRPS27, EBNA1BP2, DLX1, RPN2, PKN2, ZNF33A, NSFL1C, CBX5, EIF2B3, FKBP4, GNL3, RAB3A, DPYSL2, EIF3M, MKI67, SESTD1, DAAM1, POLE4, SEPTIN6, NOP58, ZNF282, IWS1,
SHCBP1, FBL, LARS1, CNOT7, ACO2, PMP22, UBE2D3, UBR4, TOX4, ACOD1, LRIF1, DAZAP1, SRPRB, CDCP2, EIF5AL1, THAP12, XPO1, ANP32B, IARS1, SIVA1, VPS72, EIF3J, TIMM10, SRSF2, OLA1,
GOLGA8A, NGLY1, REPS1, FXYD2, CAPRIN1, MTREX, STK39, LARP1, PSMD1, MATR3, MRPS18B, TPI1, CALM2, FABP5, CITED1, FASTKD1, PNN, DESI2, SERPINA2, MRPL17, UHRF1, GALNT15, ZWILCH, LRPPRC, HACD3,
MTAP, AK6, GTPBP4, CEP63, PUM3, YY1, GULP1, TTC27, MRPS34, CCNA2, RFC2, POMK, HAUS6, TPGS2, ATP2B4, CKS2, RFC5, CHURC1-FNTB, SRP72, IDH2, PAK1IP1, ZC3H18, MTHFD1, METAP2, PRIM1,
POLD2, KPNB1, HNRNPDL, DEPDC1, NLN, NUP205, RBM8A, SUMO2, ABCB5, PABPC4, SUPT16H, RUVBL1, SPPL2B, ERGIC1, PSMF1, MRPS16, NUP93, MIS18A, NCAPG2, CDK2, BEND6, STK24, TRMT10B, PRMT1, BAZ1B,
RSPH9, DDX19A, PA2G4, NMI, SLC38A1, PWP1, VAPA, BAZ1A, CDCA5, SETX, ASRGL1, SMC6, EEF1E1, SRSF3, ETF1, CAMKK2, SLC4A4, TKT, GATAD2A, PIM3, DSCC1, NUCB2, IL26, BRIX1, YIPF2,
MCM4, AGO3, ATXN10, HNRNPK, ZFP91, PSMA7, COX5A, PPP2R1A, E2F2, SPINT2, MCUR1, FBRSL1, TAF5L, AARS1, ECHDC1, DDX18, FAM120A, MCM5, GFPT1, ATL3, CDCA8, ATG10, CTDSPL, DOLPP1, CCDC47,
TPX2, AAGAB, ORAI1, NAA50, FAM111B, CHCHD3, LSM4, OGFOD1, C14orf93, UTP14A, MBNL1, TBL1XR1, EIF2AK1, SNRNP48, PTGDR2, NME3, POMT2, MAP3K20, ANKFY1, NSD2, NABP2, USP7, ABI3, MYO19, RANBP1,
SMC3, PELO, HNRNPA0, CEP55, CLPB, PCLAF, CBX1, SLC16A1, DIS3, CENPH, PKMYT1, ADGRL1, HMGXB4, TCF7, DCAF1, LDLR, HSPH1, RNASEH1, HSD17B6, EFTUD2, MRPL1, DIAPH3, PRR11, EXO1, NOLC1,
TXNL4A, SLC25A21, MTMR9, SFXN4, RFXAP, PPA1, PABPN1, HNRNPC, PAICS, STRA6, DDX56, TCOF1, CD82, BUB3, LIMS1, SOAT2, MAPRE2, UBA2, SPNS2, ADSL, NDUFA6, E2F3, HIKESHI, GPATCH4, HELLS,
TCF25, SFPQ, VPS29, NQO1, SRSF4, HSPA9, PRKD3, HJURP, CKAP2L, CDCA7L, CORIN, KTN1, LEO1, SNAP47, CHLSN, CYCS, MATN2, C2CD4B, ACAN, NMT1, LDHA, ATP5MF, DDX54, DNAJC1, ELF4,
TCERG1, ABHD5, PIGL, TARS1, LBR, ACACA, IPO9, RPL41, HSPA8, VDAC1, HSPA5, KMT2A, URB1, PDIA6, ZDHHC11, KLHL5, ZNF534, CASP2, SASS6, CKAP5, SLIRP, H1-3, GADD45GIP1, MEA1, ARK2C,
TTF1, TRMT112, NOP14, RPS6KB1, CNOT9, BCL11A, CSNK2A2, RCCD1, CYRIB, MTHFD2, TUBA1C, PTGES3, CDK1, CEP135, HADH, ENO1, RALY, MYORG, ACTG1, PPP2R3B, ATAD1, FYB1, GRPEL1, SNRNP200, LRRC41,
TTC3, DPEP2, RNASEH2A, PTBP3, POLR2F, G3BP1, CNN3, ENTPD6, SMCHD1, YARS1, TMEM97, PCNT, SNX5, PDAP1, NAT8, GYG1, NPM1, FTH1, RRP1B, IPO7, ABT1, NDUFAF4, RRAGD, FDFT1, MTG1,
IL12RB2, U2SURP, ASPHD1, SPC25, HNRNPL, PDE1B, MSANTD2, HMGN5, UXT, RBM25, CNTLN, MTCH2, TXNRD1, NPIPB11, SMC1A, CA8, NEMP2, PRDX1, LRRFIP1, PPP1R14C, PCBP2, ACTN1, NUDT5, NASP, RDH5,
PHYKPL, ATP1B3, AK2, STEAP1B, UQCR10, COPS6, RTKN2, GTF3A, SSNA1, PLK4, NUP88, ITGB1BP1, FANCB, KATNB1, SLC25A17, TXLNG, ATP5MC3, CSDE1, MCM10, RTRAF, RPS26, SEPTIN11, DNMT1, URB2, TOP2A,
HMBS, MZB1, SLC19A1, TK1, SDHA, MRPL3, KLHL8, HSPD1, EIF2AK2, SLC20A1, YBX1, CENPE, TAF3, ZDHHC3, CMSS1, RARS1, GARS1, SSBP4, OGFRL1, GXYLT1, TTK, SLCO4A1, CEP152, NCAPH, THOC1,
GAS7, NUDC, KIF14, PDPK1, TFAM, HS6ST1, CENPW, BARD1, NAP1L1, ATP2B1, SNRPG, PELP1, PPP1R14B, ELOVL4, SUPT4H1, THOC2, TMEM258, TLCD3A, MAD2L2, NOL11, WDR43, PSMC1, TIMM50, RUMY1, GATC,
NIFK, DEGS2, TUBB, RRM1, YWHAE, HSP90AB1, TFDP2, FASN, POLR2E, ITPR3, CYB561, HNRNPA2B1, APRT, TIMELESS, ILF2, CENPK, ACOT7, FMO3, RBBP4, TIMM13, CDKN3, CSNK1E, DNAJA1, SET, RPL14,
LARP1B, USP32, IL4I1, TPH2, COPS3, EIF6, TTF2, CLNS1A, LMAN1, FANCC, SLC6A15, LMNB1, CHD4, PSIP1, PPIP5K2, C21orf58, CDT1, GINS1, UBE2G2, SP2, NUP107, FHIT, SRRM1, ATAD5, OR51M1,
SNRPF, DHX33, PIGX, ERI1, TRPM7, CCT3, TMEM65, NETO2, RAD51, FUBP1, DSN1, STT3A, RAI1, THAP7, FAM216A, PSMA6, MED4, RBL1, MPP3, DARS1, GNPDA1, MTDH, ENOSF1, POLA2, TMEM184A,
SLC12A2, DSC3, MCM3, MPHOSPH6, ST13, NSA2, WDR1, UTP20, RBM26, MRPL14, FARSA, GXYLT2, MORF4L1, TRAM1, USP48, ADCY8, PLSCR1, RRP12, NPPC, ABCE1, EWSR1, POTEF, TRAP1, DDX24, CHRNA10,
PDIA3, CDC45, RIOK1, PBRM1, SYNJ2, ENOX1, TM7SF3, RBM14-RBM4, SLC16A7, RAD23A, UBE2D2, HSP90AA1, MRPL11, SMC4, KIF3A, DHFR, XRCC5, ARHGAP11A, PHRF1, HMGN2, RBM10, LRRC58, EMILIN2, GATA3, CARHSP1,
KIF4A, GRB2, VCF2, KANSL1, DUS1L, NAT10, TBCA, CHAF1A, DDX10, CPAP, PPP1R9B, UGT1A7, CHML, FTSJ1, MCM6, SGO2, HYOU1, DPP10, SKA2, ISY1-RAB43, DTL, TUFM, EIF3A, MANF, WDHD1,
MBNL3, ANKRD36C, MYH10, DKC1, ZGRF1, GMPS, UCHL5, USP37, PRSS21, PCOLCE2, CBL, HMGB2, SETD3, CDC6, SAE1, SMCO4, EIF3K, YWHAQ, ELAVL1, NONO, EED, FANCD2, EIF4A3, POLE, DNAJA2,
CDCA7, UBE2T, EIF2S2, USP1, BLM, ECM2, NCAPG, PUS7L, CAB39L, RBBP8, ACTR3, AP1B1, CALR, RPSA2, UBE2S, FBXO5, ASH2L, DBF4, ITGA4, RTN4, HNRNPAB, XRCC2, CNTRL, ATAD2, TIMM44,
SLC25A6, PPA2, NOP56, RAD51AP1, SLIT3, BUB1, BRCA2, KIF15, FUS, ALDH3B2, RAB8A, IRF1, STIMATE-MUSTN1, RMND5B, PKP4, CCNF, EIF5B, POLE3, UQCC2, IPO5, CIP2A, KIF11, RAN, RAD23B, SRPK1,
SF3A3, ECPAS, TSR1, CKAP2, MANEAL, ANP32E, DLGAP5, GPR171, TUBA4A, DNAJB11, DLG1, TOMM40, LRPAP1, POC1A, TECR, NFS1, NHP2, RPL18A, MYBL2, FEN1, TNPO1, OXNAD1, BAIAP3, RPA3, HNRNPA3,
EIF4EBP2, LRIG1, SLFN11, YEATS4, RANGAP1, ITGB3BP, SYNE2, SLC25A15, UBE2I, LRP8, FANCA, AKAP12, FOXRED2, MT2A, RMI1, CHRAC1, IMPDH2, PSME3, LNPK, GRID1, TIAL1, ZNF423, RGPD3, MRPS5, GRIN3A,
TYMS, PINX1, RABL6, ASPN, SNRNP25, CDC25A, CCDC15, HMGA1, HSPE1, TAF6L, MCM7, FIGNL1, PTBP1, PALB2, NOL12, RPE, NEIL3, NUCKS1, PDE4A, JPT2, TP63, CFAP74, NAA15, PALLD, RBMX2,
POLR1A, RNF138, GINS2, SUZ12, RBM17, FGR, PKM, APIP, CUL4A, PSMD11, POLR3G, E2F8, KHSRP, RPP40, SYT1, ASPM, PPME1, ZNF100, BRK1, THOC6, SLC25A40, ANKHD1, ENO2, UQCR11, IVNS1ABP,
MCM8, WDR76, RUNX3, LBX2, SLCO1B1, SLC37A4, SRSF7, OSBPL8, NAXE, DVL1, CCDC34, DDX46, TMBIM6, CSE1L, ESPL1, HDGF, SERBP1, ARMC1, PUF60, MAGOHB, SLBP, TMA16, CTSE, MTHFD1L, EIF4G1,
LUC7L2, MED22, UBTF, ANKRD36, XPO5, SLCO3A1, IFT27, IGSF9B, LYRM7, YWHAH, TLE3, SAMD1, DNAJC5, AK1, CLSPN, CBX3, HDLBP, AHCY, HNRNPU, TMEM223, POLK, POLR3K, CCT4, VTA1, PSMA4,
ITPRIPL1, SSBP3, MAD2L1, RBM28, DYNC1LI1, PTMS, TREX2, ITFG2, PMM2, TPD52, BRCA1, MRPL57, PPP1CC, BCL7A, STARD3
